Gene list: Omeprazole-415 mg/kg in Corn Oil-Rat-Liver-5d
Species: Rattus norvegicus
Database: Enrichr library DrugMatrix
Set type: genes differentially expressed in rat or human cells and tissues after a compound
Resource: https://ntp.niehs.nih.gov/drugmatrix/

Up-regulated or higher (306):
LOC679725 Ugp2 Rps11 Tmem205 Dpys Dcxr Ivns1abp Psat1 Slc25a20 Rpl10a Klkb1 Rps19 Sccpdh Bkgd Pabir1 Atp5mc1 Gk Atp5f1a Gclm Stradb Mpc1 Bri3 Lyplal1 Cpt2 Slc25a30
Actr10 Hprt1 Echs1 Cept1 Mrpl17 Nlrp6 Aadac Psma6 Pgcka1 Ebpl LOC494529 Omd Orm1 Akr1d1 Sod2 Pacc1 Slc37a4 Apoa1 Acaa1b Polg2 Ethe1 Rps17 Sec11c Cyb5a Psma5 Pfkfb1
Dram2 Ndufb5 Cyp2c6 Gstt3 Naxd Gamt Mst1 Tmem14c Havcr1 Ltap1 Paics Hacl1 Tfrc Higd2a Rdh16 Cldn3 Rida Cyp3a23-3a1 Sorbs1 HSD3B Mgst1 Tceal8 Pfdn1 Ccs Prdx1
Gars1 Stap2 Ldhal1 Nudt4 Rpl23 Alkbh3 Ces1e Hsd17b2 Timm10 Rpl18 Mrps31 Psma4 Skic8 Icam1 Sec23b Babam2 Taldo1 Serpina7 Pxmp4 Ppp2r1b Nr1i2 Pold4 Nnt Cfap20 Pon2
Cbr4 Rab11a Calm2 Vmp1 Fkbp11 Ddc Mif Dhtkd1 Pfdn5 Churc1 Smim14 Sub1 Txn1 Slc2a2 Perp Psmb7 Pgrmc1 Cavin3 Pgam1 Rcl1 Retreg1 Gadd45gip1 Mrpl41 Ephx1 Npm1
Ccl22 Sdcbp Rps10 Gsta2 Slc40a1 Cyp3a9 Mrpl53 Lrpprc Selenow Ak3 Pdcd6 Adi1 Il1rap Akr7a3 Nqo1 Cd3d Rnasek Hspe1 Atp5pb Hsbp1 Sult1b1 Selenoi Nipsnap3a Eci3 C1qbp
Tbca Nupr1 Fmo1 Mrps7 Ugt2b15 Pnpla2 RGD1563521 Fmo5 Yipf5 Vdac2 Rab5if Rps8 Acsm2 Gtf2h5 Cox19 Bcap31 Chmp5 Cyp2e1 Snrpel1 Slc10a1 Rbks Aox1 Rad23b Nme2 P4hb
Atp6v1f Ces1c Rraga Atp5po Eif2s1 Cyp3a18 Mrpl43 Asns Tmbim6 Herpud1 Rps3a Gstm1 Gsta3 Upb1 Cstb Spp2 Rpl32 RGD1564906 Slc3a2 Ppcs Pbld1 Magt1 Atp5f1c Washc3 Creg1 Pigr
Ndufa5 Uxt Mbl1 Lamtor2 Park7 Rpsa Psmc1 Ran Retsat Uqcrh Btf3 Enpp2 Srm Cdo1 Immt Pccb Rab6a Plau Decr1 Tceal9 Rsl1d1 C4bpb C5h1orf50 Arl8b Glyatl2
Fcf1 Selenof Asgr1 Grpel1 UGT1A6 Smim26 Mrps33 Micos10 Zfand6 Mrpl11 Fmo3 Sult1e1 Abcc3 Akr1c14 Mrps30 Nedd4l Selenbp1 Akap4 Emc3 Mrps23 Tspan12 Gsr Adh4 Klf9 Vps29
Cks1b Ppp2r5e Eif4ebp1 Sod1 Hsd3b7 Mtss1 Acat1 Mrps35 Cmbl Fabp7 Farsb Aasdhppt Lgals8 Slc25a33 Timm23 Psme1 Dhdds Slc22a1 Gys2 Rbis Cyp1a1 Dnajb9 Sec11a Jade1 Ube2b
Cyp2a2 C5l1 Nudt7 Psmb2 Serpina3n Apcs Fbxo9 Rack1 Ttc1 Tm4sf4 Rps20 Ptgr1 Cyp1a2 Psma1 Mrpl30 Vdac3 Rpl10 Eef1b2 Gch1 Acox2 Apoa2 Hibadh Guk1 Gdi2 Xylb
Ang Eif2s2 Reep6 Pigu

Down-regulated or lower (294):
A2m, Abcb11, Abcc6, Abtb2, Acaa2, Acadl, Acadm, Acads, Acadvl, Acly, Acox1, Acp2, Acsl1, Acsl4, Acss2, Acta2, Acy1, Adh1c, Adora3, Adprs, Agpat2, Agxt2, Alad, Alas2, Alb,
Alcam, Aldh3a2, Aldh6a1, Ammecr1l, Anapc11, Apoa5, Apoc1, Arap1, Arhgef19, Asgr2, Asic3, Aspg, Tat, Atf3, Atp13a1, Atp5mc3, Avpr1a, Azgp1, Baat, Bckdhb, Bmal1, Btg2, C1qa, C1qb, C1qc,
C3, C4bpa, Ca3, Capn15, Ccl6, Cd302, Cdh1, Cfi, Cib2, Cisd1, Clpx, Comt, Cp, Cpb2, Cpn1, Cpq, Cpt1a, Creld2, Crot, Csrp1, Ctdsp1, Cth, Cxcl1, Cxcl12, Cycs,
Cyp17a1, Cyp2c11, Cyp2c22, Cyp2f4, Cyp4f6, Cyp51, Cyp7a1, Dapk1, Depp1, Dgat2, Diaph1, Dnajc3, Dnase1l3, Uox, Dnpep, Dpyd, Dus1l, Dusp2, Ehhadh, Eif4g2, Eif5, Enpp3, Ephx2, Erp29, Etfb,
F10, Faap24, Fabp1, Fads1, Fads2, Fasn, Fbp1, Fbxw5, Fcgrt, Fcna, Fetub, Fgb, Flna, Ftcd, G0s2, Gbe1, Gc, Gck, Ghdc, Gldc, Glod5, Gnmt, Grhpr, Gucy1b2, H1f0,
Haao, Hadh, Hal, Hao2, Helz2, Hmga2, Hmgcs1, Hnrnpm, Hp, Hpn, Hrg, Hsd17b10, Hspa5, Hspa8, Htra1, Id3, Idi1, Ier2, Inhbe, Insig2, Ip6k1, Isca2, Itih3, Itih4, Jun,
Katnbl1, Kcna2, Khk, Lamp1, Lamtor1, Ldha, Lipc, LOC100125365, LOC120101643, LOC685548, Lrp1, Lypla1, Mal2, Maob, Map2k5, Mat1a, Mgat1, Mgat3, Mgat4b, Mpnd, Mrpl15, Mrps5, Msmo1, Mtarc1, Mtarc2,
Mvd, Mvk, Myd88, Myh9, Nap1l4, Nfe2l2, Nlgn2, Notch2, Npc2, Nptxr, Nr1h3, Nr1h4, Nrep, Nsdhl, Oaf, Oas1k, Osgin1, Pah, Pck1, Pdia3, Pdia4, Pdia5, Pecr, Pemt, Pgap6,
Pgk1, Phb2, Phlda3, Pitpnb, Pklr, Plaat3, Pmvk, Pnrc1, Popdc2, Ppa1, Ppp1r3c, Prg2, Prodh1, Prodh2, Prph, Psmb3, Pts, Pttg1ip, Rab38, Rai14, Rarres2, Rbm8a, RGD1561181, RGD1565157, RGD1565889,
Rpl39, Rps15, Rrp7a, S100a9, Sae1, Samm50, Sc5d, Scarb1, Scp2, Sdc2, Sdhb, Sec63, Serf2, Serpina11, Serpina3c, Serpina3m, Serpind1, Serping1, Sert1, Shmt2, Sigmar1, Slc16a1, Slc19a2, Slc22a7, Slc25a25,
Slc34a2, Slco2b1, Slpi, Smad5, Sparc, Spcs3, Sptbn1, Srd5a1, Srsf5, Stac3, Stat2, Sult1a1, Sult2a1, Sumo3, Swi5, Tacr1, Tent2, Tgm2, Tm9sf2, Tmcc2, Tmed7, Tmed9, Tmem150a, Tmem176a, Tmem97,
Tmpo, Tnf, Tnfaip1, Tsc22d1, Tsku, Tst, Tuba1b, Tubb4b, Ube2l6, Ugdh, Urah, Uso1, Vkorc1, Vps51, Vtn, Wfdc2, Xpo7, Zfp36, Zfp36l1
